Set: A549 COSTUNOLIDE 10NM 24H
Species: Homo sapiens
Database: Enrichr library Sciplex Drug Perturbation Signatures 2025
Set type: genes differentially expressed after treatment with a drug or compound
Resource: https://jaspar.elixir.no/

Up-regulated or higher (500):
PHF20L1 CYBA GLB1 NOPCHAP1 NRF1 KLF6 ARB2A RSRC2 SPPL2A KAT6A XPO1 ABCB8 ERC2 TASP1 HACD3 HMGB1 REEP4 FLNB FMN2 PLP2 RABEP1 PAICS HSP90B1 ALG1 TTC13
CA12 GAN AHSA1 PUM2 CDC42BPB FTL COL4A2 SMYD3 MINPP1 TBL1XR1 TPX2 CST3 RNASE12 POLR1A AP2S1 PDPR CTSD SQSTM1 WDR36 AFTPH TMEM50A TK1 NEBL JAZF1 NR2F2
ATP8B1 LDHA NPTN TMEM131 IKBKB TGFBI ATG14 ATP2B1 CSAD ARHGAP18 HJURP SSH2 MCM5 GDI2 STT3B CEP83 MYO1B BCL9L MIA2 NCAPG TXNRD1 LRRFIP1 MRPS35 IQGAP1 AP1S3
GMDS KRT18 SRGAP1 PDS5B HSP90AA1 PHLPP2 GPR39 TPM3 KRT8 SKP1 EIF5B AREG TFRC NARS2 PRKDC RPL10A FLNA RNF103-CHMP3 WWTR1 PRKRA VDAC1 IER3 NCOR1 HSPA5 HSPB1
IGF1R TMSB10 ARRDC1 H2AZ2 ALDH3A2 SLC6A6 ADCY9 SLF2 ASB7 PSMC5 UBR4 BRI3BP C1QBP LDHB XYLT2 CENPI TTLL10 RABL6 EEIG2 CLN6 CLU RYK SSBP2 POTEF SMARCC1
PLEC IGFBP4 REST MUC13 PPP2R1A MAP1B IL6ST LRRC58 EIF3B DGKG SYNE2 SYNE1 BCL2L2-PABPN1 CCT3 SPC25 ELOVL2 PHF14 REV3L MECOM ARHGAP29 ADGRE5 CAPRIN1 ENO1 ELOVL6 MAGT1
SLC19A1 TLN1 RALGAPA1 STAU1 CEP350 EIF3I MAP2K1 TMEM178B MYBL2 RRP12 EIF4G1 SH3PXD2B BDP1 MAP4 TRAM1 CPEB2 ALDH1A1 TRUB2 TUBD1 GFOD1 LMNA MKI67 APBB2 NQO1 KTN1
TNFAIP8 TOR1AIP2 NHERF1 HMGCS1 UBL4A ERCC6L2 GOLGA8B SRGAP2 LMNB1 FKBP9 ATAD5 RPS2 NONO CMSS1 CD151 MEIS2 HUWE1 DCAF7 EIF4E LAMP2 GXYLT1 TCERG1 S100A6 ARPC1B ASPH
ZFP14 BRCA1 NR3C1 PUM3 NRCAM ATP5F1A BRIP1 FAHD1 ZC3HAV1 COP1 MPDU1 AKT2 CDC37 CLDN2 COX4I1 BCL2L1 HSPH1 ABL1 CBX3 SLC2A1 AKR1B10 CLYBL BRCA2 SFXN1 ZNF236
PHTF2 DTL ABCF1 SEC63 PHACTR2 HNRNPUL1 DNAJC22 RPAP3 TKT NRBF2 CAMKK2 DCBLD2 RSL1D1 KDELR1 ABCC2 ENAH RPLP1 RAB10 PDXK UGDH TEAD1 ARPC4-TTLL3 SUGP2 ST6GAL2 MAP7
PRDX5 IER5L UBC NOTCH2 CCT7 GNG5 KDM2A TM4SF1 KIF5B CBR4 SRRM2 MYO1E CLPTM1 ST3GAL2 MGST1 WAC UCHL1 HOOK3 GSTP1 MUSK AHCY PPP3CA RPS15 WDR76 KRT19
NF1 TLN2 RARS1 DYNC1LI1 CELF1 DMWD CANX AMBRA1 LONRF2 XRCC2 PAPOLA RPL38 NTRK3 CMPK1 AKR1B1 MICAL3 ALDH3A1 ELP4 MYL6 EIF2B3 ABTB2 RGS20 GALNT2 NSMCE1 CLTC
YAF2 SELENOI TPT1 TMEM161B PARD3 NPM1 PPIB LARGE1 AGFG1 SLC25A5 H3-3B SPG11 AFAP1 PRDX1 ARPP19 RPL5 KIF21A HNRNPF TNS3 RUSC2 CMBL EEF2 SPTBN1 RAB2A CENPP
SSRP1 SEPTIN7 TUBB DHCR7 PLCE1 ZNF609 COG5 RPTOR ATAD2 NOLC1 PDSS2 CPSF3 ANLN DIS3L DNA2 TGOLN2 UBE2D3 HGD MAP3K11 ANXA1 FBL RARB MAP3K2 RPS4X SIN3A
RTN3 LIMD1 LIN54 CMIP AARS1 MAP2K2 SYNM PRELID1 EPN2 GOLGA4 PDLIM5 EREG BCOR DDX27 BICC1 S100A10 RRBP1 ACBD6 NELFE GRIN2B PCNA PDGFD AKR1C2 PTP4A2 NDUFA10
ZBTB7A TUBA1B SAPCD2 RCOR1 GAPDH DHCR24 SLC25A15 NSD2 ZMPSTE24 COQ5 LRP10 SLC35F3 PITPNM2 CLIP4 SAMD4B RETSAT TMEM184C RPL3 CYTH3 HDGF UXT HLA-E VPS72 PNPT1 POGLUT3
CAPNS1 TOP2A CYP2S1 PTPN11 PKM PRKCA STARD13 PDIA6 TPR RNF43 RAD51B DIAPH1 CALR MRPS18B ATAD1 RNF216 ZC3H14 CORO1C KRT7 DST SLC7A11 HNRNPA2B1 FRYL KCTD20 PRELID2
DHRS3 CLNS1A PTMS DNAJC5 STARD7 PSMD12 RPS6KA3 NDEL1 VTI1A ADAM9 BLTP2 WNK1 USPL1 ZNF668 CALM1 MLLT3 KPNB1 PPM1D MTDH SLC7A7 TMBIM6 AFG2A SPIDR NEK9 TOMM70
PAWR SNRNP40 WDR62 RPLP2 NKTR DSCAM PRPF40A SCD RPL28 GFOD2 GABRB3 CBR1 EXOC4 MMS22L RPS3 ZFHX3 EPB41L4A ANKRD26 CPT1A RABGAP1L RPS8 ARL6IP5 MBOAT7 EPHX1 BTBD7
SET CCP110 PRKCI AURKAIP1 SEPTIN11 GCLM HERC4 PSMC4 ANXA2 SLC67A1 STK32B LOC112694756 PDCD11 BRD4 LDLR BUB3 XRRA1 FTH1 ALDH3B1 GINS4 CPLX2 CENPF SLC1A5 ACTN4 NAT8

Down-regulated or lower (500):
ABCC1, ABCC3, ABCC4, ABI2, ACACA, ACBD3, ADGRG6, AFF1, AFF4, AHNAK, AKAP12, AKAP13, AKAP9, AKT3, ANAPC5, ANK3, ANKIB1, ANKRD11, ANKRD13D, ANKRD17, ANKRD27, ANKRD44, ANP32B, AOPEP, AP2A2,
AP3B1, APP, APPBP2, APPL2, ARFGEF2, ARHGAP26, ARHGAP5, ARHGEF28, ARID1B, ARIH1, ARRB1, ASH1L, ASXL2, ATF7IP, ATG7, ATOSA, ATP6V0A2, ATP6V0E1, ATP9A, BCAS3, BICD1, BMPR1B, BMPR2, C5, CAB39,
CACNA1D, CACNA2D1, CALU, CAMSAP2, CAPN2, CARD8, CATSPERB, CCDC57, CCDC91, CCDC92, CCNK, CCNY, CCNYL1, CD46, CD55, CD81, CDC27, CDK13, CDK19, CDK8, CDKL5, CEMIP2, CERT1, CHD6, CHPT1,
CKAP5, CLASRP, CLCN7, CLPX, CNKSR3, CNTN1, CNTNAP3, CNTNAP3B, COPA, CP, CRTAC1, CSGALNACT1, CSNK1A1, CSNK2A2, CST1, CSTPP1, CTBP2, CTCF, CTNND1, CTSL, CUX1, CYB5B, CYTH1, DAPK1, DARS1,
DCAF6, DCAKD, DDAH1, DDB1, DDX46, DENND4A, DENND4C, DICER1, DIP2B, DLGAP3, DNAJB14, DNM1, DNMBP, DOCK5, DPY19L3, DROSHA, DTNB, EFNA5, EHBP1, EIF4G2, EIF5AL1, ELOF1, ELP2, EML4, ENOSF1,
ENOX2, EPS8, ERC1, ERGIC1, ETFA, FAF2, FAM107B, FAM135A, FAM13A, FAM168B, FAM222B, FANCI, FBXL17, FBXL18, FBXO17, FBXW8, FCGBP, FGD6, FGG, FHIT, FN1, FNBP1, FNBP4, FNDC3B, FOSL1,
FOXK1, FOXP1, GALNT15, GATC, GBE1, GGT1, GLG1, GLI2, GLYR1, GNAQ, GNB1, GNPDA1, GOLGA2, GOLGB1, GOLPH3L, GPATCH8, GPBP1, GPC6, GPCPD1, GPRC5A, GRAMD1A, GRAMD1B, GRID1, GRIN2D, GTF2H3,
GTF2IRD1, HAGH, HBP1, HECTD4, HERC2, HIF1A, HIP1, HIPK2, HLCS, HNRNPD, HSPA9, IGF2BP2, IKBIP, IL1R1, IMMP2L, IQSEC2, IREB2, ITGA3, ITGB1BP1, ITGB5, JADE1, JARID2, JMJD1C, JPT1, JUP,
KANK1, KANSL1, KANTR, KDM6A, KDSR, KHDRBS1, KIAA1671, KIF13B, KMT5B, KNOP1, KRIT1, KRT81, LAMB1, LARP4, LASP1, LDLRAD4, LONP2, LPGAT1, LPP, LRBA, LRMDA, LRP6, LRRC23, LSM12, LSM14A,
MACROD2, MACROH2A1, MAML3, MAP3K20, MAP3K21, MAP3K8, MAP4K3, MAPKBP1, MARCHF7, MAVS, MBD5, MBTD1, MED13, MEGF9, METTL16, MGLL, MINK1, MLEC, MLPH, MMD, MON2, MPHOSPH8, MPRIP, MSI2, MUC5AC,
MUC5B, MVP, MYH9, MYO10, MYO18A, MYO1D, MYO5C, MYOF, N4BP2L2, NACA, NAMPT, NBAS, NBEA, NCKAP5, NCOA1, NCOA2, NCOA3, NECTIN2, NEDD4, NFAT5, NFE2L2, NFIA, NGLY1, NINL, NIPSNAP2,
NOSTRIN, NOVA1, NPAS2, NR1D2, NRG1, NTN4, NUBPL, NUFIP2, OGA, OPHN1, ORAI2, ORC5, OSBPL9, P4HB, PABPC1, PACS1, PAFAH1B1, PAK4, PAPPA, PAQR5, PARD3B, PCDH9, PCED1B, PCM1, PCNX2,
PCNX4, PDE10A, PDE3A, PDE4D, PDE8A, PDS5A, PFKFB3, PHF20, PIBF1, PIKFYVE, PLCH1, PLD3, PLEKHH2, PLPP1, PM20D1, PNISR, PPHLN1, PPM1G, PPP1R21, PPP2CB, PPP2R2A, PPP2R2D, PPP4R2, PPP4R3A, PRKCSH,
PROC, PROCR, PROSER3, PSMA4, PTEN, PTGES2, PTGR1, PTK2, PTPRJ, PTPRM, PTPRS, R3HDM1, RAB1A, RAB22A, RAD9A, RAI14, RALY, RAP1B, RAPGEF1, RARRES1, RBFOX3, RBM28, RBM39, RBM6, RERE,
RFX3, RHOBTB1, RHPN2, RICTOR, RILPL1, RIOK3, RNF111, RNF145, RNF213, RNF38, RPH3AL, RPL15, RPL23, RPL35, RPL36A, RPLP0, RPS19, RPS5, RSF1, RTN4, SBNO1, SCAI, SCFD1, SCN8A, SCN9A,
SEC23A, SERBP1, SERPINA2, SERPINB1, SESTD1, SETBP1, SEZ6L2, SF3B1, SH3D19, SHANK2, SIDT1, SIPA1L3, SKIL, SLC23A1, SLC27A4, SLC2A3, SLC30A5, SLC35F5, SLC38A9, SLC39A11, SLC9A8, SLTM, SMG6, SMIM44, SMURF2,
SNX14, SOS1, SPATA17, SPATS2L, SPIRE1, SPPL3, SREBF2, STAT3, SUFU, SUMF1, SUPT6H, SUSD6, SVIL, SYAP1, SYT1, TACC2, TAF15, TAF2, TANC2, TANGO6, TAOK3, TAPBP, TBC1D22A, TBC1D8, TBK1,
TCP11L1, TFAP2A, TFPI, THSD4, THSD7A, TLK1, TM7SF3, TMC5, TMED10, TMEM165, TMEM245, TMEM263, TMEM65, TMOD3, TMTC2, TNFRSF10B, TNFSF15, TNPO1, TNRC6A, TOP1, TOP2B, TP53, TP63, TPM4, TRA2A,
TRAPPC9, TRIM24, TRIM56, TRIP12, TSG101, TTC17, TTC19, TTC28, TTC39C, TTC6, TUBA1C, TUBGCP5, TULP3, TXNDC11, UBA6, UBASH3B, UBE2D2, UBE2E2, UBE2H, UBR5, UBXN2A, UGGT1, UNC13A, UNC13B, USP3,
USP54, UTRN, VAV3, VCL, VMP1, VPS13A, VPS13C, VPS53, VPS54, WDR11, WDR26, WSB1, WWC2, WWOX, XIAP, YWHAG, ZBTB20, ZMAT4, ZMYM4, ZNF146, ZNF254, ZNF518A, ZNF644, ZRANB3, ZSWIM6
